# BB-57-NT83_0.01uM

Organism: Homo sapiens
Source: Harmonizome dataset NIBR DRUG-seq U2OS MoA Box Gene Expression Profiles
Set type: drug perturbation
Association: gene-drug perturbation associations by differential expression of gene following drug perturbation
Measurement: gene expression by RNA-seq

Dose=0.01uM, 1-Naphthalenol, 5,6,7,8-tetrahydro-6-[propyl[2-(2-thienyl)ethyl]amino]-, DRD2 agonist targeting DRD2 (Novartis, 57537)

Increased expression (7):
- RPL35 (ribosomal protein L35)
- UXT (ubiquitously expressed prefoldin like chaperone)
- FAU (FAU ubiquitin like and ribosomal protein S30 fusion)
- TMEM258 (transmembrane protein 258)
- UBC (ubiquitin C)
- RPL30 (ribosomal protein L30)
- DDTL (D-dopachrome tautomerase like)

Link: https://pubchem.ncbi.nlm.nih.gov/compound/57537
